Organism: Homo sapiens
Source: Enrichr library Old CMAP
Set type: genes differentially expressed after treatment with a drug or compound
Resource: http://www.broadinstitute.org/cmap/

Up-regulated or higher (100):
- FGF1 (fibroblast growth factor 1)
- COL9A2 (collagen type IX alpha 2 chain)
- HDAC11 (histone deacetylase 11)
- RIF1 (replication timing regulatory factor 1)
- PLPPR4 (phospholipid phosphatase related 4)
- XIST (X inactive specific transcript)
- MMP14 (matrix metallopeptidase 14)
- GLRA3 (glycine receptor alpha 3)
- EFEMP2 (EGF-like fibulin extracellular matrix protein 2)
- TPT1P8 (TPT1 pseudogene 8)
- TLR4 (toll like receptor 4)
- MOG (myelin oligodendrocyte glycoprotein)
- LINC00652 (long independently transcribed non-coding RNA 652)
- CPNE7 (copine 7)
- GGA2 (golgi associated, gamma adaptin ear containing, ARF binding protein 2)
- BTBD8 (BTB domain containing 8)
- KLRF1 (killer cell lectin like receptor F1)
- FAM186A (family with sequence similarity 186 member A)
- ODAD2 (outer dynein arm docking complex subunit 2)
- SEMA4A (semaphorin 4A)
- RAB3GAP2 (RAB3 GTPase activating non-catalytic protein subunit 2)
- NDRG2 (NDRG family member 2)
- KIF21B (kinesin family member 21B)
- COL10A1 (collagen type X alpha 1 chain)
- ERG28 (ergosterol biosynthesis 28 homolog)
- ESR1 (estrogen receptor 1)
- SLC35D1 (solute carrier family 35 member D1)
- PSORS1C1 (psoriasis susceptibility 1 candidate 1)
- ZC2HC1C (zinc finger C2HC-type containing 1C)
- ZFPL1 (zinc finger protein like 1)
- RGS12 (regulator of G protein signaling 12)
- KCNJ1 (potassium inwardly rectifying channel subfamily J member 1)
- MAGI1 (membrane associated guanylate kinase, WW and PDZ domain containing 1)
- NME5 (NME/NM23 family member 5)
- MDM2 (MDM2 proto-oncogene)
- ZNF234 (zinc finger protein 234)
- BTRC (beta-transducin repeat containing E3 ubiquitin protein ligase)
- SMURF1 (SMAD specific E3 ubiquitin protein ligase 1)
- SRCAP (Snf2 related CREBBP activator protein)
- PLAAT2 (phospholipase A and acyltransferase 2)
- HTR1F (5-hydroxytryptamine receptor 1F)
- COX6A2 (cytochrome c oxidase subunit 6A2)
- TUBB7P (tubulin beta 7 pseudogene)
- MAPK8 (mitogen-activated protein kinase 8)
- POU5F1B (POU class 5 homeobox 1B)
- TBXA2R (thromboxane A2 receptor)
- DOK1 (docking protein 1)
- PDE6B (phosphodiesterase 6B)
- ATP8A2 (ATPase phospholipid transporting 8A2)
- CORO2B (coronin 2B)
- ECM2 (extracellular matrix protein 2)
- NFATC3 (nuclear factor of activated T cells 3)
- TCF3 (transcription factor 3)
- ALDOB (aldolase, fructose-bisphosphate B)
- POU2F2 (POU class 2 homeobox 2)
- MRPS18C (mitochondrial ribosomal protein S18C)
- THSD4 (thrombospondin type 1 domain containing 4)
- JAK2 (Janus kinase 2)
- GNRHR (gonadotropin releasing hormone receptor)
- SCN1B (sodium voltage-gated channel beta subunit 1)
- TLK1 (tousled like kinase 1)
- CCL27 (C-C motif chemokine ligand 27)
- APAF1 (apoptotic peptidase activating factor 1)
- MFSD6 (major facilitator superfamily domain containing 6)
- IRF4 (interferon regulatory factor 4)
- PRKCI (protein kinase C iota)
- PKD1L1-AS1 (PKD1L1 antisense RNA 1)
- ARMCX4 (armadillo repeat containing X-linked 4)
- CA14 (carbonic anhydrase 14)
- SCIN (scinderin)
- SERPINB13 (serpin family B member 13)
- LMTK2 (lemur tail kinase 2)
- VPS13A (vacuolar protein sorting 13 homolog A)
- TFCP2L1 (transcription factor CP2 like 1)
- KIF1A (kinesin family member 1A)
- ACSS3 (acyl-CoA synthetase short chain family member 3)
- NFKB2 (nuclear factor kappa B subunit 2)
- TEC (tec protein tyrosine kinase)
- ST3GAL2 (ST3 beta-galactoside alpha-2,3-sialyltransferase 2)
- CXCR2 (C-X-C motif chemokine receptor 2)
- KCNH2 (potassium voltage-gated channel subfamily H member 2)
- CCT6B (chaperonin containing TCP1 subunit 6B)
- NAB1 (NGFI-A binding protein 1)
- HNRNPU (heterogeneous nuclear ribonucleoprotein U)
- CEACAM1 (CEA cell adhesion molecule 1)
- EDIL3 (EGF like and discoidin domains 3)
- C8A (complement C8 alpha chain)
- ATP2B2 (ATPase plasma membrane Ca2+ transporting 2)
- CNOT9 (CCR4-NOT transcription complex subunit 9)
- TCP10L3 (t-complex 10 like 3 (pseudogene))
- CD93 (CD93 molecule)
- SLC1A4 (solute carrier family 1 member 4)
- MMP8 (matrix metallopeptidase 8)
- SLC22A14 (solute carrier family 22 member 14)
- RGS4 (regulator of G protein signaling 4)
- SLC12A4 (solute carrier family 12 member 4)
- FRK (fyn related Src family tyrosine kinase)
- IGLL3P (immunoglobulin lambda like polypeptide 3, pseudogene)
- FGF23 (fibroblast growth factor 23)
- C3AR1 (complement C3a receptor 1)

Down-regulated or lower (100):
MUC3B, OPLAH, RHPN1-AS1, TAGLN, FSD1, PLXNA3, GDPD3, ZNF76, MATCAP2, PPP1R3C, POLH, FBXL4, H1-3, SPRYD7, KRT86, GBF1, SH3GL2, IL4R, LINS1, BAK1, ABHD8, PLEKHB1, ZNF767P, LRP3, CUL9,
KATNIP, TSC22D4, WWP2, PSKH1, ZNF267, OLFML2A, OTUD3, GMIP, LOC100288413, C1orf105, DBF4B, CCDC71, SHPK, TRAF2, SLC12A8, MARCHF3, RAC3, WNT10B, ARHGEF16, TMSB15A, ZNF75D, KCTD7, KRT75, NPY1R, ARHGEF6,
PELI1, TUBA3C, POMT2, HLX, GPRASP1, BDH1, HYAL3, KBTBD11, GAN, CNNM4, HSD17B8, C1RL, MXRA8, ITGA10, KIAA1549L, BMP15, STAG3L1, RIN1, RAD54L, C1R, PTPRH, NFIX, GPRASP3, PIK3R2, SNTA1,
RTL10, FKBP1B, FSTL3, GALT, RCBTB2, NPM3, CCNJL, ANKRD2, CSGALNACT1, HDAC5, ASB7, CDC42BPB, H4C5, MGRN1, ARHGAP24, XRCC3, ANG, FAM53B, CXCL3, FANCE, ZNF358, TINAGL1, PODXL2, RNF2, PCDH17

Set: methanthelinium bromide-5780
